CPC014 HEPG2 6H-s1095-10.0
Homo sapiens, Enrichr library LINCS L1000 Chem Pert

Set type: genes differentially expressed after treatment with a drug or compound
Resource: https://clue.io/

Up-regulated or higher (57):
ACOX1, AGL, AHCYL2, ALAS1, ANGPTL2, APOE, APOL5, ARHGAP28, BAX, BCL6, BHMT2, BIRC2, BNIP3, C2orf72, C5, C6orf47, CA12, CA4, CALCRL, CCNA1, CCNA2, CD163, CD8B, CDS2, CFH,
CHRNA2, CLCN7, CLEC16A, COL18A1, CREBL2, CRH, CRYGA, CRYGB, CRYGC, CSNK1G2, DCTD, DGKD, DHRS7, DST, DUSP1, ERBB3, ESRRA, FBXO24, GADD45A, GHR, GRN, HIC2, LAMA3, NUDCD3, PGM1,
PPIG, PSMD9, PTMA, SEPTIN6, TEDC2, TFDP2, ZNF451

Down-regulated or lower (51):
- KREMEN2 (kringle containing transmembrane protein 2)
- ADAMTS8 (ADAM metallopeptidase with thrombospondin type 1 motif 8)
- BAHCC1 (BAH domain and coiled-coil containing 1)
- ATF4 (activating transcription factor 4)
- CDKN1C (cyclin dependent kinase inhibitor 1C)
- APOA1 (apolipoprotein A1)
- DPYSL4 (dihydropyrimidinase like 4)
- PREPL (prolyl endopeptidase like)
- BBS7 (Bardet-Biedl syndrome 7)
- ITGBL1 (integrin subunit beta like 1)
- SLC26A1 (solute carrier family 26 member 1)
- RFC2 (replication factor C subunit 2)
- BECN1 (beclin 1)
- DNAH6 (dynein axonemal heavy chain 6)
- DDX3X (DEAD-box helicase 3 X-linked)
- PKIG (cAMP-dependent protein kinase inhibitor gamma)
- ATP6V0E2 (ATPase H+ transporting V0 subunit e2)
- OPRM1 (opioid receptor mu 1)
- EBP (EBP cholestenol delta-isomerase)
- PCLAF (PCNA clamp associated factor)
- JMJD6 (jumonji domain containing 6, arginine demethylase and lysine hydroxylase)
- EIF3M (eukaryotic translation initiation factor 3 subunit M)
- TGFB1 (transforming growth factor beta 1)
- SH3BP5 (SH3 domain binding protein 5)
- CSPG5 (chondroitin sulfate proteoglycan 5)
- WNT6 (Wnt family member 6)
- ATP6V1E1 (ATPase H+ transporting V1 subunit E1)
- MYBL2 (MYB proto-oncogene like 2)
- AIMP2 (aminoacyl tRNA synthetase complex interacting multifunctional protein 2)
- ACTR2 (actin related protein 2)
- GABRR2 (gamma-aminobutyric acid type A receptor subunit rho2)
- KNL1 (kinetochore scaffold 1)
- DUT (deoxyuridine triphosphatase)
- HLA-DRA (major histocompatibility complex, class II, DR alpha)
- CACNA1I (calcium voltage-gated channel subunit alpha1 I)
- TMT1A (thiol methyltransferase 1A)
- ADSL (adenylosuccinate lyase)
- CASP3 (caspase 3)
- CBS (cystathionine beta-synthase)
- DAXX (death domain associated protein)
- RFX5 (regulatory factor X5)
- CRBN (cereblon)
- TOP2A (DNA topoisomerase II alpha)
- DMAC2L (distal membrane arm assembly component 2 like)
- SPAG7 (sperm associated antigen 7)
- AURKA (aurora kinase A)
- AP3D1 (adaptor related protein complex 3 subunit delta 1)
- LAMB4 (laminin subunit beta 4)
- ARID5B (AT-rich interaction domain 5B)
- PGRMC1 (progesterone receptor membrane component 1)
- CAMK2B (calcium/calmodulin dependent protein kinase II beta)
